Set: Met-Enkephalinrf
Species: Homo sapiens
Database: Enrichr library LINCS L1000 Chem Pert Consensus Sigs
Set type: genes differentially expressed after treatment with a drug or compound
Resource: https://maayanlab.cloud/sigcom-lincs/#/Download

Up-regulated or higher (247):
ACTA1, ACTG2, ACTN1, ACVR1, AGO3, AKR1C3, AKR7A2, AMIGO2, AMOTL2, AP3S1, ASPN, ATP6V1D, ATP8B1, BCAR3, BCAT1, BID, BLNK, C1GALT1, CA2, CALD1, CAMSAP2, CARD10, CASP3, CAV1, CAV2,
CCL20, CCN2, CD200, CD36, CD44, CD74, CDC42EP3, CEACAM1, CEACAM7, CELSR1, CHD9, CHN1, CHST1, CHST15, CKM, CLC, CNN1, CNOT4, COG7, COL11A1, COL14A1, COL2A1, COL4A5, COL5A1, COL5A2,
COQ8A, CPA3, CRABP2, CRYBG1, CSRP1, CTBP2, CTSG, CX3CL1, CXCL1, CXCL13, CXCL2, CXCL3, CXCL5, CXCL8, CYBRD1, CYP1B1, CYP4B1, CYTL1, DCBLD2, DEFA4, DEFB1, DEPTOR, DES, DLX2, DNAJB6,
DUSP7, EDN1, EFHD1, EIF3L, ENC1, EPHA2, EREG, ESR1, FABP4, FAM3C, FKBP14, FKBP4, FLNA, FRZB, G0S2, G3BP1, GABRP, GAS1, GLIPR1, GNAI1, GPR87, GRB14, HACD2, HAT1, HLA-DQA1,
HLA-DRB1, HMG20B, HNMT, HP, IDE, IGF1, IGFBP3, IL1RN, IMPDH2, INAVA, INTS6, ISYNA1, ITGA4, ITGA6, ITGAM, JAG1, JCHAIN, KAZN, KCNMA1, KCNMB1, KDR, KIAA0930, KLF10, KLF11, KLHL2,
KLHL21, KRT14, KRT17, KRT23, KRT5, KRT81, LCN2, LGALS1, LIMK2, LITAF, LMOD1, LOXL2, LRRC17, LSM5, LYPLA1, MAN2A1, MAST3, MEF2C, MEIS1, MEIS2, MICALL1, MMP7, MRPS16, MS4A1, MUC5B,
MYBL1, MYH9, MYLK, NCK1, OPN3, OSBPL8, PAWR, PBX3, PCNA, PDGFC, PDGFD, PDLIM5, PDLIM7, PEG10, PGAM1, PHTF2, PIK3R1, PKD2, PLAT, PLCG2, PLK2, PLN, PLOD2, PLP2, PLS1,
PPP1R3C, PRKCB, PRPF4, PTGER3, RASA1, RBBP8, RCAN1, REL, RGS4, RIPOR2, RND3, RNF167, RRAGD, S100A2, SCUBE2, SDC1, SDC2, SEMA3C, SERPINB2, SERPINE1, SFRP1, SH3BGRL, SH3BP4, SIK1, SLC16A7,
SLC6A14, SLC7A11, SLPI, SNAI2, SORBS2, SPP1, SRC, SS18L1, ST6GAL1, STC2, STUB1, SVIL, SYNM, TACSTD2, TAGLN, TBL1X, TCN1, TFRC, TGFB1, TGFB1I1, TGFB2, THBS1, TLE4, TMEM45A, TNC,
TNNI2, TNNT1, TPM1, TPM2, TPST2, TRIM29, TRPS1, TXNDC9, UAP1L1, UBE2E3, VASP, VCL, VDR, VEGFA, VTCN1, WASL, WT1, YAP1, YTHDF3, ZC3H15, ZNF652, ZNF804A

Down-regulated or lower (248):
CD3E, LTBP1, HTATIP2, GBP2, SPOCK2, CD99, HLA-DQB1, LRP4, NELL2, ABCA8, ME1, BEX4, ATP6V1B2, HSPA12A, HOPX, DMD, PAQR6, SNX10, LMO3, CRBN, DEPP1, HSP90B1, ASCL1, GPD1L, CYBB,
CLCN3, LAMTOR5, SLC1A3, TFPI, GATM, CDKN2C, GLDC, KLHDC8A, PCDH9, LGR5, PTCH1, C1QB, CD14, HSD17B2, CHST2, AGT, MAGEA6, GPX3, BRINP3, ERAP2, FGFR4, PDZK1, HMGCS2, SLC1A1, CHMP6,
PFKL, EPHX2, PAQR3, NRCAM, MAN1C1, SORD, RETREG1, S100B, MYO6, GRAMD1B, IFITM1, CTSE, SCG2, FABP6, APOO, EPHB2, PCSK1N, CD40, ALDH1A1, CXCL10, CLU, RBP1, TNFSF10, ABLIM1, TNFAIP3,
TF, CPVL, TCTN2, ADAMTS1, FABP7, PTPRN2, QKI, SV2B, CDC42EP4, KIF20A, PLA2G2A, BEX3, TYMP, XCL1, CD3D, PCSK1, FLOT1, PMP2, TPD52L1, ACSBG1, ITK, MEOX2, FPR1, AGR2, BPHL,
SYT11, PON3, PLIN2, CYP2J2, MS4A6A, STMN2, CES1, TRAF3IP2, AEBP1, MAGEA3, AIF1, UGT2B28, RET, CANT1, BAALC, RBM34, SNAP25, CARMIL1, IFI27, MSRB2, TOMM20, ANXA13, NRN1, SLC7A7, PPA1,
HSP90AA1, VSIG4, CDC14B, ID1, PDGFRA, CYBA, MT3, SLC27A2, APOC1, NKX2-1, BEX1, LIMCH1, AQP4, NMU, CXCL9, KDELR3, FCGBP, CACNA2D2, UBE2S, PDE4B, GZMB, NDUFAF3, DPP4, TMEM176B, MAP7,
HMGCS1, IGFBP6, EPCAM, KRT19, BBS4, MTTP, TSPAN8, SORBS3, EFNA1, IL2RG, SPRY1, TXNIP, CTSC, ADIRF, TMEM41B, HMGCL, GAP43, KDM5D, NDUFS6, ALOX5AP, FOXF2, ABAT, RCAN2, PRUNE2, BCL11B,
HEY1, KCNJ16, PTPRZ1, CXCR4, PDPN, ANG, ADD3, DEFA6, SLCO2B1, EIF1AY, AQP1, OLIG2, TNFRSF11B, BDH2, GCH1, C2CD2, ATP9A, GALC, SELENOW, TARP, TMEM176A, RHOBTB3, COBL, GFAP, CACNA1D,
WWOX, PDZD2, TIMP4, BMP7, ST3GAL5, C1QA, NUDT4, SLC4A4, GSTA4, CHL1, SERPINB6, CD163, PCSK2, NUDT11, CELF2, LXN, MALL, OPTN, FBLN5, VDAC1, SCN3A, APOA1, GLUL, FZD7, CPS1,
RAB11FIP2, MAP2K5, TUBB2B, PEX11A, AMACR, PTTG1, TSPAN13, TRPM3, ECI2, GRHL2, CASP1, CRAT, CYB5A, SGCB, TENM1, CST3, C1R, ALOX15B, CRYL1, CCL8, PLBD1, C1S, MAOB
